Organism: Homo sapiens
Source: Enrichr library LINCS L1000 Chem Pert
Set type: genes differentially expressed after treatment with a drug or compound
Resource: https://clue.io/

Up-regulated or higher (91):
- UTP14A (UTP14A small subunit processome component)
- ITGA4 (integrin subunit alpha 4)
- SMAD3 (SMAD family member 3)
- HLF (HLF transcription factor, PAR bZIP family member)
- TANK (TRAF family member associated NFKB activator)
- COPZ2 (coat protein complex I subunit zeta 2)
- KIF18B (kinesin family member 18B)
- HSP90B1 (heat shock protein 90 beta family member 1)
- EDA (ectodysplasin A)
- HSPH1 (heat shock protein family H (Hsp110) member 1)
- AP1M2 (adaptor related protein complex 1 subunit mu 2)
- ARHGAP35 (Rho GTPase activating protein 35)
- LDLRAP1 (low density lipoprotein receptor adaptor protein 1)
- CEP76 (centrosomal protein 76)
- HOXB8 (homeobox B8)
- GRIK1 (glutamate ionotropic receptor kainate type subunit 1)
- DMWD (DM1 locus, WD repeat containing)
- XK (X-linked Kx blood group antigen, Kell and VPS13A binding protein)
- AKAP13 (A-kinase anchoring protein 13)
- KCND2 (potassium voltage-gated channel subfamily D member 2)
- IL17RC (interleukin 17 receptor C)
- LAP3 (leucine aminopeptidase 3)
- TBC1D1 (TBC1 domain family member 1)
- CRTC1 (CREB regulated transcription coactivator 1)
- REG1CP (regenerating family member 1 gamma, pseudogene)
- B9D2 (B9 domain containing 2)
- GLP2R (glucagon like peptide 2 receptor)
- TRIM13 (tripartite motif containing 13)
- CYP51A1 (cytochrome P450 family 51 subfamily A member 1)
- CARMIL1 (capping protein regulator and myosin 1 linker 1)
- HAVCR1 (hepatitis A virus cellular receptor 1)
- CH25H (cholesterol 25-hydroxylase)
- TLR5 (toll like receptor 5)
- ATP6V1E1 (ATPase H+ transporting V1 subunit E1)
- ERC2-IT1 (ERC2 intronic transcript 1)
- CCL25 (C-C motif chemokine ligand 25)
- ADH5 (alcohol dehydrogenase 5 (class III), chi polypeptide)
- BAX (BCL2 associated X, apoptosis regulator)
- ARHGAP33 (Rho GTPase activating protein 33)
- CD47 (CD47 molecule)
- CNTN1 (contactin 1)
- CAV2 (caveolin 2)
- CD44 (CD44 molecule (IN blood group))
- HIGD1B (HIG1 hypoxia inducible domain family member 1B)
- HSD17B11 (hydroxysteroid 17-beta dehydrogenase 11)
- DDX31 (DEAD-box helicase 31)
- MELK (maternal embryonic leucine zipper kinase)
- SOX4 (SRY-box transcription factor 4)
- NOX4 (NADPH oxidase 4)
- PTK2B (protein tyrosine kinase 2 beta)
- KNL1 (kinetochore scaffold 1)
- NOS3 (nitric oxide synthase 3)
- ADCY2 (adenylate cyclase 2)
- DICER1 (dicer 1, ribonuclease III)
- CGREF1 (cell growth regulator with EF-hand domain 1)
- WASHC3 (WASH complex subunit 3)
- IGHM (immunoglobulin heavy constant mu)
- COL1A1 (collagen type I alpha 1 chain)
- BIRC2 (baculoviral IAP repeat containing 2)
- CLTB (clathrin light chain B)
- CHIT1 (chitinase 1)
- ARHGAP28 (Rho GTPase activating protein 28)
- GTF2H3 (general transcription factor IIH subunit 3)
- DKFZP434A062 (uncharacterized LOC26102)
- C5 (complement C5)
- HSPG2 (heparan sulfate proteoglycan 2)
- GINS3 (GINS complex subunit 3)
- ARHGAP19 (Rho GTPase activating protein 19)
- CPD (carboxypeptidase D)
- LGI1 (leucine rich glioma inactivated 1)
- SIRT3 (sirtuin 3)
- CNMD (chondromodulin)
- ABCA4 (ATP binding cassette subfamily A member 4)
- PAX4 (paired box 4)
- PLCE1 (phospholipase C epsilon 1)
- NR4A3 (nuclear receptor subfamily 4 group A member 3)
- TLCD3A (TLC domain containing 3A)
- HNF4G (hepatocyte nuclear factor 4 gamma)
- EPS15 (epidermal growth factor receptor pathway substrate 15)
- AAMDC (adipogenesis associated Mth938 domain containing)
- STIMATE (STIM activating enhancer)
- HLTF (helicase like transcription factor)
- CASP1 (caspase 1)
- RASGRP2 (RAS guanyl releasing protein 2)
- ARL6IP1 (ARL6 interacting reticulophagy regulator 1)
- EN1 (engrailed homeobox 1)
- HNRNPA3 (heterogeneous nuclear ribonucleoprotein A3)
- FBXL12 (F-box and leucine rich repeat protein 12)
- IDUA (alpha-L-iduronidase)
- BTF3P11 (basic transcription factor 3 pseudogene 11)
- NOP14-AS1 (NOP14 antisense RNA 1)

Down-regulated or lower (48):
ACSBG1, ADAM17, ADCY2, AMBN, AMPD2, AOX1, ARTN, ASMT, AURKA, C2, CACNA1I, CACNA1S, CACNB1, CD320, CDKN1C, CLEC7A, CLPP, COPB2, COPZ1, CYP3A43, DNAH3, DPF2, DPT, EIF5A, FAM222B,
FAT1, FBN1, FOS, FXR1, FZD7, GABRA4, GTF2E2, HNRNPL, IDH3A, ITGB2, LPGAT1, LYRM1, MACF1, NRIP3, P2RY14, PIK3R4, RAB27A, RBCK1, SKP1, STAT5B, TMCO1, TP53BP1, XBP1

Gene set: CPC012 A549 6H-k784-3187-10.0
